Organism: Homo sapiens
Source: Harmonizome dataset Tahoe Therapeutics Tahoe 100M Perturbation Atlas
Set type: drug perturbation
Association: gene-drug perturbation associations by differential expression of gene following drug perturbation
Measurement: gene expression by RNA-seq

Increased expression (100):
VMP1, NDRG1, GBE1, CEMIP, TMEM165, DTNA, ANKRD36C, USP53, GRB10, STRN3, TSC22D2, PABPC1, HIF1A, FGB, GRB7, RAB22A, PRELID2, CCNL1, KIAA1217, TPD52, PARP14, P4HA1, ERO1A, KDM7A, NCOA3,
TRPC4AP, VEGFA, FNDC3B, MBNL2, TMTC2, CEMIP2, RPS6KA3, IFI6, SRCIN1, PDLIM5, FHIP1A, SMG1, OSMR, PLSCR1, MDM2, SLFN5, PMP22, ZNF292, PDK3, PITPNC1, HSPD1, ZNFX1, P4HB, KMT2E, VCL,
UBA6, GPRC5A, CDH15, PTEN, PIAS2, FBXO11, EIF2AK2, TENM2, DDX60L, RNF24, ADAM17, MCL1, N4BP1, ZNF148, ASPM, ADARB1, NAMPT, G2E3, UBAP1, ZBTB10, EGR1, ITGB6, GAPDH, NRIP1, MYO1B,
HELZ2, ZNF609, FAM13A, RAD51B, WASL, LRRFIP1, PNPT1, IFIT3, CAPZA2, AMPD3, SRSF3, CTNNB1, LHFPL2, INTS6, MIS18BP1, PKP4, RB1CC1, ADAR, DHX40, IFIT2, TBK1, STAT3, TENT4A, GLCCI1, CNOT2

Decreased expression (100):
- RPL23 (ribosomal protein L23)
- ERBB2 (erb-b2 receptor tyrosine kinase 2)
- LASP1 (LIM and SH3 protein 1)
- TMSB10 (thymosin beta 10)
- ACTG1 (actin gamma 1)
- YWHAB (tyrosine 3-monooxygenase/tryptophan 5-monooxygenase activation protein beta)
- RPL19 (ribosomal protein L19)
- NEDD4L (NEDD4 like E3 ubiquitin protein ligase)
- INPP4B (inositol polyphosphate-4-phosphatase type II B)
- MT2A (metallothionein 2A)
- TMSB4X (thymosin beta 4 X-linked)
- PTMA (prothymosin alpha)
- SCD (stearoyl-CoA desaturase)
- TRPS1 (transcriptional repressor GATA binding 1)
- ACACA (acetyl-CoA carboxylase alpha)
- THSD4 (thrombospondin type 1 domain containing 4)
- IGFBP5 (insulin like growth factor binding protein 5)
- EHMT1 (euchromatic histone lysine methyltransferase 1)
- ARFGEF2 (ARF guanine nucleotide exchange factor 2)
- ACSS2 (acyl-CoA synthetase short chain family member 2)
- ENO1 (enolase 1)
- LMNA (lamin A/C)
- PTPRK (protein tyrosine phosphatase receptor type K)
- CALM1 (calmodulin 1)
- MYL12A (myosin light chain 12A)
- HSP90AA1 (heat shock protein 90 alpha family class A member 1)
- LPP (LIM domain containing preferred translocation partner in lipoma)
- PSMD3 (proteasome 26S subunit, non-ATPase 3)
- PRRC2C (proline rich coiled-coil 2C)
- HMGCS1 (3-hydroxy-3-methylglutaryl-CoA synthase 1)
- NAALADL2 (N-acetylated alpha-linked acidic dipeptidase like 2)
- KRT18 (keratin 18)
- ARL6IP1 (ARL6 interacting reticulophagy regulator 1)
- PBX1 (PBX homeobox 1)
- ALCAM (activated leukocyte cell adhesion molecule)
- DDX5 (DEAD-box helicase 5)
- KRT19 (keratin 19)
- AHNAK (AHNAK nucleoprotein)
- FADS2 (fatty acid desaturase 2)
- HNRNPU (heterogeneous nuclear ribonucleoprotein U)
- NUCKS1 (nuclear casein kinase and cyclin dependent kinase substrate 1)
- CALM2 (calmodulin 2)
- RPL12 (ribosomal protein L12)
- FTH1 (ferritin heavy chain 1)
- DST (dystonin)
- CD164 (CD164 molecule)
- TPT1 (tumor protein, translationally-controlled 1)
- DNAH14 (dynein axonemal heavy chain 14)
- LOC112694756 (uncharaterized LOC112694756)
- RPS19 (ribosomal protein S19)
- ZFP36L1 (ZFP36 like 1 zinc finger CCCH-type)
- HNRNPA2B1 (heterogeneous nuclear ribonucleoprotein A2/B1)
- SHANK2 (SH3 and multiple ankyrin repeat domains 2)
- TBL1XR1 (TBL1X/Y related 1)
- MYL12B (myosin light chain 12B)
- HERC4 (HECT and RLD domain containing E3 ubiquitin protein ligase 4)
- S100A8 (S100 calcium binding protein A8)
- HSPA5 (heat shock protein family A (Hsp70) member 5)
- ITCH (itchy E3 ubiquitin protein ligase)
- ABCC3 (ATP binding cassette subfamily C member 3)
- TTC6 (tetratricopeptide repeat domain 6)
- SERF2 (small EDRK-rich factor 2)
- TRAPPC9 (trafficking protein particle complex subunit 9)
- SYNE2 (spectrin repeat containing nuclear envelope protein 2)
- KRT7 (keratin 7)
- KLF6 (KLF transcription factor 6)
- CLTC (clathrin heavy chain)
- MIPOL1 (mirror-image polydactyly 1)
- TTC3 (tetratricopeptide repeat domain 3)
- KRT8 (keratin 8)
- CLDN4 (claudin 4)
- ZFAND3 (zinc finger AN1-type containing 3)
- ITFG1 (integrin alpha FG-GAP repeat containing 1)
- AKAP13 (A-kinase anchoring protein 13)
- RPS3 (ribosomal protein S3)
- BCAS1 (brain enriched myelin associated protein 1)
- SEPTIN9 (septin 9)
- NSMCE2 (NSE2 SUMO ligase component of SMC5/6 complex)
- KIF1A (kinesin family member 1A)
- RAD21 (RAD21 cohesin complex component)
- RPLP0 (ribosomal protein lateral stalk subunit P0)
- PTK2 (protein tyrosine kinase 2)
- PFDN4 (prefoldin subunit 4)
- EMSY (EMSY transcriptional repressor, BRCA2 interacting)
- SRGAP1 (SLIT-ROBO Rho GTPase activating protein 1)
- KAZN (kazrin, periplakin interacting protein)
- MYH9 (myosin heavy chain 9)
- RRBP1 (ribosome binding protein 1)
- EIF5B (eukaryotic translation initiation factor 5B)
- SPTSSA (serine palmitoyltransferase small subunit A)
- CCND1 (cyclin D1)
- VCP (valosin containing protein)
- PAWR (pro-apoptotic WT1 regulator)
- NIPSNAP2 (nipsnap homolog 2)
- S100A9 (S100 calcium binding protein A9)
- RERE (arginine-glutamic acid dipeptide repeats)
- SERPINB4 (serpin family B member 4)
- ZFHX3 (zinc finger homeobox 3)
- S100A6 (S100 calcium binding protein A6)
- S100A14 (S100 calcium binding protein A14)

Gene list: Carbidopa (monohydrate)_BT-474
Carbidopa (monohydrate) perturbation in BT-474 cell line (Tahoe Therapeutics)
